# LJP007 A549 24H-AZ-628-3.33

Organism: Homo sapiens
Source: Enrichr library LINCS L1000 Chem Pert
Set type: genes differentially expressed after treatment with a drug or compound
Resource: https://clue.io/

Up-regulated or higher (10):
GADD45B, JUN, LTBP2, NREP, PALLD, PDGFA, PXDN, SERPINE1, SRGN, VAV3

Down-regulated or lower (8):
CXCL5, ST3GAL5, AREG, PRKCH, TSPAN8, NR2F1, RGS2, ARHGEF2
